LJP005 HA1E 24H-buparlisib-3.33
Homo sapiens, Enrichr library LINCS L1000 Chem Pert

Set type: genes differentially expressed after treatment with a drug or compound
Resource: https://clue.io/

Up-regulated or higher (89):
HMGA2, CDK19, MKNK1, CD44, MMP14, GABRP, TRD, ENC1, TMEM204, BCL6, PRKAR2B, HLA-G, HLA-E, HOXB2, TENT5A, ETV1, CLEC11A, LIMCH1, MT1H, ADH1B, MEIS2, LMO2, KCNJ2, SGK1, DENND2D,
SRPX, TXNIP, FABP4, YBX3, SOX4, CBX7, COL13A1, BCHE, CAMK2N1, TNFSF10, DCHS1, HLA-B, NT5E, CDH11, TFPI, GFOD1, TSPAN12, GSN, PTN, SULF1, MT1F, DUSP6, H1-2, CDKN1A, CD9,
ALDH1A3, TRIB2, JUP, FLRT2, PTGS1, CCNB2, CD55, ATP9A, IRS2, PAM, RPS6KA5, MMP11, CTSK, MT1E, CLDN5, SLC25A6, CLEC2B, EPS8, PXDN, NOP53, CP, STX1A, ITGB4, CDK5RAP3, MYH11,
DPYD, NR4A2, A2M, SLC38A2, STON1, CCND1, HSD17B2, DEPP1, DUSP4, TIMP3, SERPINF1, PAPSS2, ETV5, SPRY4

Down-regulated or lower (65):
POLR2I, PDGFC, CDV3, MRPS16, TXNDC9, RRS1, INSIG1, BNIP3, PGM1, PFN2, TSLIG3A, ABCE1, PLOD2, DDIT4, UGDH, TTC39A, PAX8, HMGCS1, HILPDA, S100A10, PNO1, RAB11FIP1, EGF, SQLE, SORD,
P4HA1, SRPRB, FKBP14, HIGD1A, RAP1GDS1, CTSZ, TBCB, PKP4, PTGDS, IL32, DBI, MAP7, ALDOA, ADM, GPI, AGT, CXCL14, IGFBP3, CD24, SLC27A2, ALDH1A1, PSENEN, ACOT9, SCD, P4HA2,
PPIF, LEF1, UXS1, TMEM38B, MSMO1, COL9A3, QPCT, DHCR7, XPNPEP1, CA12, ASNS, STK10, PCDH9, MFAP3L, DHRS2
